Organism: Mus musculus
Source: Enrichr library RummaGEO DrugPerturbations 2025
Set type: genes differentially expressed after treatment with a drug or compound
Resource: https://rummageo.com/

Down-regulated or lower (416):
Ly6g5b, Zfp346, Tctn2, Hic1, Slc25a27, Chadl, Apbb1, Ccne2, Pomt1, Col9a3, Gatad2b, Mybl2, Lratd2, Hira, Plppr3, Slc25a3, Pde10a, Tgfbrap1, Spc25, Camsap3, Per1, Tnfaip2, Acss3, G2e3, Mmp17,
Nmral1, Muc13, Rap1b, Prox2, Trip13, Npff, Myo1h, Sfxn5, Cab39, Degs2, Chn2, Brsk2, Ldhd, Rnasel, Mcts2, Ist1, Tmem132d, Tmem278, Jph4, Fam221a, Rundc3a, Slc68a1, Nlgn3, Nqo1, Dusp2,
Prkci, Glt8d2, Pfn2, Tmem140, Zfp523, Grin3a, Stom, Galnt9, Ccdc3, Ankrd11, Tlr6, Lmo2, Usp35, Tmem176a, Gpr137c, Klrg1, Gfi1, Spo11, Agap2, Itga9, Gdf3, Rap2a, Aagab, Tmem81, Zscan20,
Homer3, Grik4, Fancd2, Prss50, Prtn3, Rnf216, Wfs1, Chrna2, Parp4, Pdgfrl, Ap3b2, Cdt1, Cadps, Spag1, Abhd4, Zbtb40, Gas2, Zmym4, Zcchc12, Usp12, Dclk2, Ubtd2, Gpld1, Fbxw9, Col27a1,
Lipt1, Dock5, Sdc1, Hipk4, Maco1, Garin1a, Notch4, Msantd5, Arg2, Otud3, Ccno, Tmem86b, Ndst4, Cdh23, Ccnyl1, Or2k2, Cdca3, Shb, Kif3a, Angptl2, Leng8, Prrg4, Aqp1, Col18a1, Vasn,
Elp6, Hdac7, Camsap2, Ank1, Amigo3, Ctif, Lzts1, Gja8, Foxm1, Slc9b2, Srsf5, Trim63, Aipl1, Rnd3, Ubr2, Agbl4, Kifap3, Vgll4, Sccpdh, Ano8, Ccnt1, Shf, Ddx6, Npr2, Ric8b,
Nsd2, Fbxw8, Fbxl19, Tmem116, Usp29, Rasal1, Btc, Ticrr, Ckm, Ceacam19, Oplah, Cdkn1c, Arhgap33, Srpk3, Mpo, Tnfsf9, Rpia, Wfikkn1, Galnt14, Fancc, Cntd1, Akt3, Clcn5, Plxdc1, Fbxl22,
Muc6, Dennd2b, Tmem240, Mast2, Tmem176b, Marveld2, Aqp11, Snx21, Zc2hc1c, Prr22, Capn5, Efemp2, Dtx4, Slc22a3, Tfr2, Prss36, Dapk1, Abi2, B4galnt4, Prkar2b, Tbc1d12, Slc25a13, Cdc6, Srsf2, Spata33,
Map4k3, Klhl20, Rab11fip3, Dmtf1, Pak1ip1, Fam110b, Insl3, Rgs7bp, Slc25a47, Ahr, Uprt, Col20a1, Lysmd4, Fndc10, Ankle1, Begain, C8a, Myo5b, Orc1, Upk1a, Mark3, Brwd3, Pcyox1l, Glb1l, Kcnab1,
Ksr1, Hmg20b, Tnnt3, Spns3, Sdsl, Gpr55, Star, Scn8a, Adgrg3, Klhdc7a, Zfp661, Cplane1, Lingo1, Slc1a5, Ggt7, Zc3h12a, Dip2a, SGO2, Ms4a12, Crat, Guca1b, Kbtbd12, Rita1, Plekhb1, Gata2,
Tagln, Rgl1, Plekha7, Cdk1, Elane, Ido1, Nckap1, Arvcf, Carmil3, Agap3, Rassf3, Eme2, Nlrx1, Serinc5, Trip6, Hnrnpdl, Dstyk, Usp46, Stxbp1, Mss51, Agrn, Sfmbt2, Selp, Ntng2, Tbc1d8b,
Gucy1a1, Trpt1, Sf1, Lipt2, Zbtb8b, Zbtb21, Arhgef26, Plekhn1, Ankrd40cl, Arih2, Scin, Slc26a6, Cenpv, Als2, Ankef1, Angptl7, Wdr62, Zscan10, OR12D3, Recql4, Fes, Fggy, Ptgr1, Frs3, Luc7l,
Cenpn, Fbxw10, Lman1l, Jam3, Asb14, Kctd2, Mnmip1, Perm1, Ddah2, Ctsg, Rims3, RABL2B, Otud7a, Trim41, Josd1, Adam9, Rnase12, Grhl2, Oxtr, Prdm1, Sack1e, Pram1, B4galt4, Sez6l2, Ptpn14,
Pdlim4, Erbb3, Prr15l, Spdl1, Cdca5, Nrip3, Kctd6, Hhex, Saa4, Slitrk4, Fam241a, Necab1, Mfsd2b, Pcbp4, Rap1gap2, Atp1b2, Cracd, Sv2a, E2f1, Farp1, Hr, Ppef2, Ctrl, Epb41l1, Bicra,
Zfp770, Haspin, Sulf2, Nisch, Pcdhgc3, Sh3bp2, Olfm2, Or51e2, Ints7, Akirin2, Morn3, A1cf, Krt18, Mcam, Gfi1b, Rwdd3, Stx3, Cdh2, Myh7b, Inhbe, Plxdc2, Dazap1, Cep55, Hnrnpu, Chrna5,
Eed, Dennd6b, Pirt, Nhsl3, Efnb2, Ep400, Gpr83, Nim1k, Brdt, 2900026A02Rik, Cog3, Ccdc117, Ptprn, Mapre3, Ap1m2, C1qtnf12, Dnaaf8, Pde7b, Mex3d, Cdon, Ankrd44, Nol4l, LOC728392, Stx5a, Dtl,
Sema6c, P2ry14, Myh10, Urgcp, Cdo1, Uhmk1, Tyw3, Chst14, Tmem158, Lrrc1, Fbln1, Vgll3, Ncaph, Frey1, Gatm, Ccdc116

Set: GSE139948 3 V 2 METFORMIN MOUSE
Study: GSE139948
